# CPC014 PC3 6H-ei-328-10.0

Organism: Homo sapiens
Source: Enrichr library LINCS L1000 Chem Pert
Set type: genes differentially expressed after treatment with a drug or compound
Resource: https://clue.io/

Up-regulated or higher (33):
- AASS (aminoadipate-semialdehyde synthase)
- ACTL6B (actin like 6B)
- ACTL7A (actin like 7A)
- ADAMTS8 (ADAM metallopeptidase with thrombospondin type 1 motif 8)
- ADRA1A (adrenoceptor alpha 1A)
- ALDOB (aldolase, fructose-bisphosphate B)
- APMAP (adipocyte plasma membrane associated protein)
- ASPN (asporin)
- ATP5MG (ATP synthase membrane subunit g)
- ATP6V1E1 (ATPase H+ transporting V1 subunit E1)
- CD93 (CD93 molecule)
- CRB1 (crumbs cell polarity complex component 1)
- CYLD (CYLD lysine 63 deubiquitinase)
- DICER1 (dicer 1, ribonuclease III)
- DPYSL4 (dihydropyrimidinase like 4)
- GJB5 (gap junction protein beta 5)
- HSP90B1 (heat shock protein 90 beta family member 1)
- HSPH1 (heat shock protein family H (Hsp110) member 1)
- IGHM (immunoglobulin heavy constant mu)
- INVS (inversin)
- LHX1 (LIM homeobox 1)
- MELK (maternal embryonic leucine zipper kinase)
- NPHS1 (NPHS1 adhesion molecule, nephrin)
- NRIP3 (nuclear receptor interacting protein 3)
- OR7C1 (olfactory receptor family 7 subfamily C member 1)
- PHC1 (polyhomeotic homolog 1)
- PTK2B (protein tyrosine kinase 2 beta)
- REX1BD (required for excision 1-B domain containing)
- RNF34 (ring finger protein 34)
- SPATA6 (spermatogenesis associated 6)
- TEX10 (testis expressed 10)
- TMEM258 (transmembrane protein 258)
- TMEM97 (transmembrane protein 97)

Down-regulated or lower (9):
CDC42BPA, HTR3A, GGCX, DTX2, FAM120A, ZNF83, HNRNPH2, MTCL1, ASMT
